Organism: Homo sapiens
Source: Enrichr library Aging Perturbations from GEO
Set type: genes differentially expressed between older and younger samples
Resource: http://www.ncbi.nlm.nih.gov/geo/

Up-regulated or higher (231):
ACKR3, ACR, ACTN1, ADAP1, ADCY3, ADGRG1, ADGRG5, ADRB2, AGA, AGAP7P, AGO2, AGPAT4, AHNAK, ALOX5AP, APOBEC3F, APOBEC3G, APOBEC3H, ARHGAP45, ARHGDIB, ARL2BP, ATP5MK, ATP6V1A, BBOF1, BEX3, BHLHE40,
C2orf15, CALM1, CANX, CAPN2, CCDC92, CCL5, CD247, CD300A, CD3G, CD52, CDO1, CEBPD, CENPF, CENPK, CETN2, CHST15, CIMIP4, CLHC1, CLIC3, CLIC5, COPZ1, CST7, CTAG2, CTSL, CTSW,
CX3CR1, CXCR3, DAZAP2, DEFA1, DEFA1B, DEFA3, DNAJC15, DSTYK, EEF1A1, EEF1G, EFHD2, EHD1, EIF1AY, ENC1, EOMES, F2R, FGFBP2, GALNT4, GBP5, GGA2, GHITM, GJC2, GLIPR2, GNLY, GYG1,
GZMA, GZMB, GZMH, GZMK, HENMT1, HIBADH, HKDC1, HLA-DRB5, HNRNPA3, HOXB2, HSD17B11, IFNG, IL18RAP, IQCN, ITGA4, ITGB2, ITM2C, JAKMIP2, KCNT1, KDM5D, KLF13, KLF14, KLHDC2, KLHL9, KLRB1,
KLRD1, KRT72, KRT73, LAIR2, LANCL1, LASP1, LDHA, LGALS3BP, LIPA, LOC93622, LRRC56, LRRC8C, MAFK, MANBA, MATK, MCMBP, MDGA1, MDH2, MINDY3, MTSS1, MYL12A, MYL12B, MYOM2, N4BP2L2, NAP1L5,
NCALD, NFS1, NINJ2, NKG7, NMRK1, NOP53, NUCKS1, OASL, OSTF1, P2RX6P, P2RY8, PACSIN1, PALD1, PCMTD2, PHACTR2, PIK3CG, PKIA, PNMA8A, POGLUT3, POU4F3, PPT1, PRF1, PRKAR1A, PRMT3, PROK2,
PRSS23, PTPN4, RACK1, RAP2C, RBM3, RBM45, RHOC, RMND5A, RNA28S5, RNASET2, RNGTT, RPL13A, RPL13AP20, RPL13AP3, RPL19, RPL21, RPL39, RPL4, RPS14, RPS16, RPS23, RPS26P11, RPS27A, RPS3, RPS4X,
RPS4Y1, RPS4Y2, RPS6, RSPRY1, S1PR5, SAMD3, SEPTIN9, SERPINE2, SETBP1, SH3BGRL, SH3YL1, SLC15A4, SLC27A3, SLC35A1, SLC39A11, SMARCE1, SMIM14, SPCS1, SPINT2, SPIRE1, SRSF6, ST3GAL5, STIM2, SUCLG2, SUN2,
SYNM, TARP, TCL1A, TGFBR3, THEM6, TM7SF3, TMED10, TMED3, TMEM130, TNFAIP3, TNFSF13B, TRABD, TSPAN2, TTC38, UBA7, UBE2B, UBLCP1, USP9Y, VAX2, VCAN, VPS51, WRAP53, YJU2, YWHAQ, ZBP1,
ZFY, ZKSCAN2, ZNF20, ZNF248, ZNF277, ZNF281

Down-regulated or lower (369):
SH2B1 PELP1 C15orf61 TUT7 HSPH1 SNHG15 PCSK1N IL4R IER3 SGTA BAG3 SLC7A11 PIK3C3 CDC34 EPB41L3 ADA FFAR2 MBOAT7 TMEM140 GNG8 IL2RA FTSJ3 TAPT1 NOP58 PFDN6
RFX1 FCGBP DAGLB SPSB1 H1-0 RNU11 RELB SF3B4 ZNF317 CEBPG USP36 DNAJB1 DNAAF1 OTUD5 INPP5E GJB2 NELL2 ATAD3A BATF CNOT3 PAF1 AIRIM ZFR SPATS2L NABP1
CCL23 REL VPS52 RSAD2 KHDC4 ATG101 AUP1 RNF19B FKBP4 ICOS PRAG1 HSPA1A EXOSC5 HAPLN3 MED12 HSPA1B SLAMF7 DDX56 MED25 ZRSR2 CRY2 GOLGA8A AKT1S1 NCAPG2 EPHB6
APBB3 HK2 DDX23 UBFD1 LAPTM4B TYMP ETV6 PPFIBP2 CCL3L1 CFB STAT6 RGPD2 SNORD46 GRWD1 G0S2 ADORA2A KAT2B BYSL PPAN TRPC4AP CCDC69 ZC3H10 BLOC1S1 CYTIP PA2G4
INTS3 TSC22D4 ERF AHSA2P TRIB2 RGPD1 IL13RA1 KHNYN CXCL2 PPOX PACS1 TP53 BASP1 STX10 HSPB1 NLGN2 TNFAIP2 ASMTL FLT3LG STX4 MS4A6A TMEM204 SPATA13 IDO1 PAM16
OLIG2 NT5C3B CD83 PLAC8 PITRM1 ESCO1 MIDN ZNF444 SIK1 WARS2 NHP2 FPR2 IFITM2 TMEM238 TRMT10C CCDC86 HAPSTR1 HIVEP1 LAMP3 LSM7 HLA-DRB1 SOCS3 GK CRYBB2 TNIP3
LILRA3 ZDHHC18 HSP90AB1 FAM3A GDI1 CSK TNS3 NOLC1 PASK DDIT4 LGALS2 NDUFS2 PLA2G7 NR2C2 TNFRSF10A NEU4 GDPD5 IL27RA ACSL1 TMEM63A SNORD13 SPI1 RGS16 MPHOSPH6 IL2RG
C19orf25 NR2C2AP DNAJA4 YBX3 MFAP1 IFITM3 FAM151B CTSZ FAM43A RNF24 GRINA TNFRSF10D RGS1 M6PR LOC285628 ROMO1 IFI30 SRM RNF123 RAB34 FAM184A RDH13 DENND2D AKAP8L HSPA6
PER1 CRIP2 PTRH2 TRAPPC14 NRDE2 HSPE1 UBAP1 SERTAD1 TNIP1 SLC5A6 FBXL20 POU2F2 SIRPA EEF1A2 SMG9 RNASEK H4C3 PSTPIP2 XIST TRAFD1 FPR3 ZFHX3 ZNF593 ELOF1 PLXNA3
SNX25 IRF4 SPSB2 ADRM1 TMEM39B JUNB LRRC32 SATB1 RRP8 IPO8 AHCY NFIX EGFL8 LIAT1 PYGO2 FLOT1 TRIB1 YWHAE DNPEP CCL3 UBALD1 LDLR SEMA4A DRAP1 WDR46
KYNU ROBO3 FBLN5 PNPLA2 IFI44L CD69 PPP1R10 DUSP8 SMCO4 NUP188 IL36G AHSA1 BCL3 NSG2 YPEL3 UBQLN4 F5 MID1IP1 CCZ1B GIMAP1 CHCHD10 TAMALIN PPRC1 PHLDA1 CCL20
PID1 RN7SK ISG20L2 MX2 CTNNA1 ZPR1 EEF2KMT ZSCAN18 TUBB2A LRP10 AAMP WDR81 MT2A ACD PRDM8 BANF1 HLA-A STRA13 LRRN3 SLC1A5 PTOV1 ADM ISG15 CDIP1 MRPL51
ARHGEF35 GRPEL1 GRHPR FARSA IRF2BPL RCL1 LRATD2 MRPS26 SFMBT2 SFPQ PGD EBI3 CXCL1 PEX6 MIGA2 MTHFD2 DHRS3 ANPEP SOCS1 GSTM3 STARD3 DPF2 CMTM8 YTHDF1 SLC4A2
THOC2 VPS28 SBNO2 VPS37B PLA2G4C HLX SELENOM ANKRD37 FAM193A NFAT5 HMOX1 NR4A2 TUFT1 NPAT TBC1D23 CRTC2 PLSCR1 THBS1 SLU7 POLRMT ZFYVE19 ARID5A NAPSB ACTN4 TAF4B
ARHGDIA RAD23A CREBBP MGRN1 MYBBP1A GFUS IL6 URM1 PPDPF UPF1 NCF2 SLC39A8 CCL8 BCL9L CYP27A1 RCE1 LAGE3 ACOD1 TACC3

Set: Human CD4+Tlyphocytes 61 years vs 72 years GSE62373 aging:169
Study: GSE62373
